Gene set: GSE95602_3_v_0_hsf1_mouse
Species: Mus musculus (genes given as human orthologs)
Database: Harmonizome dataset RummaGEO Gene Perturbation Signatures
Description: vehicle hsp90 inhibition strain background cba x c57bl/6 f1 (b6cbaf1/olahsd harlan olac bicester uk). /variation age 12 wks group control time post 4 hours quadriceps femoris muscle vs hsf1 / hsp90 inhibition strain background cba x c57bl/6 f1 (b6cbaf1/olahsd harlan olac bicester uk). /variation age 8 wks group time post 4 hours quadriceps femoris muscle (RummaGEO, )
Study: GSE95602
Link: https://rummageo.com/term-search?q=GSE95602
Set type: gene perturbation
Association: gene-gene perturbation associations by differential expression of genes across RNA-seq samples from NCBI GEO
Measurement: gene expression by RNA-seq

Increased expression (67):
ACIN1, ACTC1, ADSS1, ALDOA, ARHGEF40, ARV1, ATP6V1C1, BIN3, BOP1, C8orf33, CARS2, CAVIN2, CD99L2, CHAC1, CHERP, CNOT1, COL4A2, COMMD5, CYC1, DDX54, DLST, DOCK9, DUSP8, ELOVL6, EPS15L1,
EVI5L, EXOSC4, FBXL6, FITM1, GNL2, HAUS4, HGH1, IRF2BPL, KBTBD12, KDM5C, KXD1, LYRM7, MCTS1, MMAA, MROH1, MSS51, MYH4, NDUFA1, NGDN, PCK2, PDZD2, PVALB, RCBTB2, RFC5, RNF121,
RPL8, SAMD5, SHARPIN, SLC52A2, TMEM276, TNFAIP2, TPI1, TXLNA, UBAC2, VARS2, VASH1, VPS18, VPS28, WDR82, WDR97, ZNF251, ZNF7

Decreased expression (40):
AGGF1, AKT3, ARPP19, BCOR, CERK, COL7A1, CSNK1G2, CSPP1, DDC, DIS3L, FEM1A, KIF5B, KIZ, MAP4, MGA, MRPS2, MYF5, MYL6B, NAP1L1, NAPB, NUP133, PANK1, PLIN4, PTTG1, RPL26,
SLC25A20, SLC25A22, SLC35A2, SLC35E3, SREBF2, TAF12, TENM3, TMSB4X, TMTC3, WDFY1, WDR45, YKT6, ZFP36, ZNF710, ZNF740
